Experiment: GATA6 KD H1 HUMAN GSE92581 RNASEQ UP
Species: Homo sapiens
Database: ChEA3 benchmark signatures
Content: genes that go up after a single transcription factor is knocked out, knocked down or overexpressed (GEO study)

Genes (321):
TFPI2, SHC1, TUBB6, GALNT2, LTBP2, F2RL1, NRIP1, HMGA2, ITPR3, MDM2, PFKP, IDS, TNFAIP2, CLSTN2, CCN1, ERRFI1, HDAC9, FSTL1, SACS, CSNK1A1, GPRC5A, AFAP1, ACTG1, AP2M1, PIK3AP1,
KDM1A, MT-CO3, EEF2, TANC2, PLXND1, ANXA2, TXNDC5, ELK3, TUBA1B, VOPP1, NT5DC2, DOCK9, PRPF38B, TGFB2, FBN2, PTK7, PICALM, INHBA, GJA1, IGFBP3, ITGB1, IGFBP5, HLA-C, KLF6, KRT7,
RPL9P8, RAB31, LUZP1, ADAMTS9, PSMD2, FLNB, COL4A2, VCAN, STMN2, SAR1B, SPOCK1, MRS2, PLAU, EZR, HMGA1, NAP1L1, CALD1, ITGB6, PDGFC, CLDN4, TPM2, RPS18, ITGA11, MX1, COL4A1,
KRT18, FXR1, PALLD, BMF, LIMK2, LRATD2, RPS20, SLCO2A1, VIM, EIF4G2, MRC2, ITGB4, PERP, RRM2B, RPL8, LRRK1, NES, TNFRSF21, ARPC2, SPARC, CDH11, SEMA7A, CPE, SBF2, CD44,
COL11A1, S100A6, GNAI2, UBD, EDIL3, SVIL, S100A11, CAP1, ADGRV1, IGFBP7, MMP14, CALM2, KRT19, TNC, TAGLN, CCN2, TPM4, IFFO2, MMP2, FSTL3, UBASH3B, PTPN14, TGM2, JUP, ACTC1,
COL5A1, FLNA, SUN1, RPL3, CLIC4, EFNB2, NIBAN2, CDC50A, RASGRF2, CTSH, CLIC1, TRIO, KIF1A, FBN1, CD9, ADAMTS12, CAPN2, IGFBP2, CLTB, SFRP1, ACTA2, EMP1, ANKLE2, NID1, AHNAK,
ITGA6, CNN2, PTPRK, SLC39A10, PKM, THBS1, SQSTM1, CALR, ASAP2, GLIPR1, FURIN, LIMS1, SKIL, CYGB, LAMC2, ATF3, COL12A1, TENM3, JUNB, DKK3, PFN1, DSG2, GFRA1, ESYT2, EEF1A1,
PIEZO1, ACTN4, OGA, TFCP2, ACTN1, RPL4, FAT3, FKBP1A, ITPRID2, BHLHE40, ADGRL2, PMEPA1, IPO7, RHOC, CDKN1A, YWHAZ, LAMA5, AXL, SLC1A3, NREP, ENO1, ALDOA, GPC4, EEF1G, RHOB,
CALU, SLC7A1, GAPDH, BMP1, COL2A1, ENAH, FBLN1, MYH9, MAP1B, ITGAV, SEC14L1, RBFOX2, NEDD9, RPS2, PARP4, LMNA, COL18A1, ZBTB44, SEMA3C, KATNBL1, RPS19, ITGA2, TRBC2, SEMA6A, COL1A1,
TNFSF15, LTBP1, H3-3B, STK38L, GULP1, PEA15, FAT1, RPS4Y1, DCBLD1, ABLIM1, RND1, PGAM4, VMP1, PLEC, SERPINE1, ARL6IP5, RPSA, PTPRF, HSPB1, CLSTN1, CNTNAP2, WBP1L, SLC44A2, CSRP1, AKAP12,
CD81, IQGAP1, SRGAP3, PDLIM7, WDR1, SULF2, TMSB4X, HLA-B, UBE2J1, MT-CO1, SLC2A3, MFGE8, CADM1, PTGFRN, PXDN, ST3GAL1, MYL9, CALM1, DSTN, PALM2AKAP2, THBS3, FN1, CTNNB1, MTRNR2L12, ACTB,
TNFRSF19, RPLP2, IGF1R, MCAM, MYL6, PRSS23, GAS6, NKAIN4, MCL1, SEPTIN11, RPL15, SLC7A5, TPM1, RPS16, TIMP2, SSXP10, NUAK1, SLC3A2, KRT8, UBC, ADAM19, CDK6, FSCN1, FLNC, PPIA,
CDH13, SORT1, RELN, FTH1, EFEMP1, GPC6, GSTP1, MACF1, HSPG2, MUC4, ANXA1, DDR1, PDGFB, CAVIN1, BCAT1, COL1A2, LPCAT2, ITGA3, PTTG1IP, CDCP1, FRMD6
